MRGPRX2 knockdown 96h HEPG2
Homo sapiens, Enrichr library L1000 Kinase and GPCR Perturbations

Set type: genes differentially expressed after knockdown, knockout, mutation or overexpression of the named gene
Resource: https://clue.io/

Up-regulated or higher (300):
MT3 VENTX DMRT1 ANKRD34C PKLR XPNPEP3 ENTPD7 CACNB2 GNAT2 KIF13A ZFAND6 ITGB1BP1 GIT2 CHN1 ATP10B GSTCD QRICH1 PPP1CB AIDA SPTB ST3GAL2 MAGEA4 GPR75 MAP2K5 LDHB
ARHGAP26 CSNK1G1 RPH3A SNX11 JHY ZNF318 PTTG3P MTERF4 ZNF277 SMC3 ST20 ZNF345 NUP133 CPA2 FGF2 MACF1 ACKR5 ZMYM4 LIPA TOR1A SP4 KIAA1654 CTAG2 TAS2R16 GFOD3P
NSG1 GK2 GTPBP2 ADRB3 SCNN1G PRMT8 MAPK8 GSN-AS1 NPM3 SCN2A IL9R GNB1L ADNP2 UTF1 DOP1B TAF7 MRPS11 HYDIN SMNDC1 SP100 TTK SIRT3 TDRD12 MRPL16 GP2
BDNF TONSL HCRTR2 EXOSC2 AFG2B INPP4A KMT5A CRTC3 PDE4DIP BRAP MRPL2 STK17B ZNF221 LOC100129361 CDH13 PREP WSB2 GTF3C4 CDK19 ZNF235 CRK ZNF302 CCZ1B NUSAP1 STATH
MARCHF2 DNAH3 SIRT5 KIF2A TRIB3 GPR63 AAK1 HDAC6 RAB40AL GUCY1A1 CREB3 DNM3 GNPTAB REST CASP8 TSPAN5 ANP32A-IT1 CD80 VN1R1 EPHA5 TCEAL2 GNG10 CAPN6 GPR137 DCAF4
CASP10 NAXD NPEPPS CAMK2G CCDC88C TRIM15 FAIM SCN10A HSPA12A RRH MAGI2 PRDM16 MAGEA11 CAMSAP1 CPQ FGF5 ZNF257 MAGEL2 GOLGA1 EIF4G3 P2RX2 GRIK1 NCDN FABP6 VPS11
ULK1 CCKBR GPR45 KCNK13 ZNF10 SNX29 HPRT1 ASB7 PID1 DDX60 UNKL RHAG CST5 PNRC1 GALNT3 PHLPP2 SLC66A3 CA11 SMG7 GPATCH4 SIK2 NPVF PCDHGA8 TMEM238L TEX28
RNGTT OR3A1 ELL ZSCAN18 MC5R TUBGCP2 SURF1 ZFAND1 HSPB3 NHLRC2 ACSBG2 CENPE SH2D3C CD33 MCF2 PPOX R3HDM1 ATG5 CHRND RASA1 RNASE1 USP16 HSD3B2 PSG11 OBP2A
ZNF667 PRR11 ADAMTS6 REG3A MAP9 SND1-IT1 PRDM9 SLC4A5 MKNK1 SULT1B1 TMCO6 LRRC36 AGL INHA POGZ IARS2 PARP1 CEP290 ATG16L1 KCNJ2 DNAH9 WT1-AS SRPK1 ZNF544 LPCAT4
DCTN4 TGM4 PRKD2 FLJ20712 CYP39A1 TBC1D30 PMFBP1 PRKAB2 RSRC1 HCG4B ITGAM KDM5A KIF25 ACHE SCARF1 IMPG2 JAM2 LAIR1 RBMS2 TM6SF1 TIAM2 MEAK7 NAP1L2 ZMAT4 PDE6B
CHAC1 SOX2 COX17 PRAF2 KLF12 LINC01963 PSMA1 NKX3-2 LARP7 ZNF287 SRD5A2 ZNF211 HR44 CYSLTR2 ODR4 SHOX2 NHLH2 ATP6V1G2 ACSL6 TIMM22 TBX10 DGKA TPST2 FGD1 OR7E19P
PLA2G4A YES1 NOS1 CROCC FBXO41 PBXIP1 DNAJB6 RFPL3 TPD52L1 PADI4 RRAGD SYN3 POLQ MMP26 POU4F3 CDS2 LEMD3 MCM3AP XAF1 CAPN11 HOXD1 ENTPD1 DMXL2 EPB41L5 ABHD8

Down-regulated or lower (300):
CSK, CEBPB, SHMT1, COASY, SRSF2, LMTK2, UBAP1, SRSF7, MTMR2, POLM, CYP2B6, PFKL, BOP1, RBM25, SLC38A1, SGTA, TBC1D29P, LRRC14, RALBP1, ZNF219, COG2, JAKMIP2, IMP4, SCAP, CCZ1,
AURKAIP1, PUF60, FAAP100, HNRNPK, IGF1R, SYMPK, OLIG2, PRR14, SDHB, C3, TSG101, AFAP1, KAT5, A2M, SLC67A2, EFS, TRAPPC9, RPS18, LDLR, GLRA1, DNM2, CNOT8, PACS2, FBXO24, TGFBI,
BZW1, TLE6, RHOT2, RBP3, MUS81, ZCCHC24, STK11, ZPR1, FMO1, TRAF4, UIMC1, RPN1, URM1, APEX1, L1TD1, MED4, GDF15, SCAND1, TUFM, SHPK, RERE, RRP1, MVP, ANXA4, ATG4B,
SPATA31C2, SLC6A6, ABI1, LOC145678, MTMR8, HOXD9, GPX4, NT5C2, SSR4, CTNNBIP1, LEPROTL1, CHRNA6, ZNF142, TREX1, ADAMTS2, SLC25A15, ACE, PSMG1, ERP29, GRAMD4, BACE2, HDAC3, EMC7, TMEM109, ROBO4,
SH2B1, RBM7, MNMIP1, SERPINA1, TMEM50A, NKX2-8, CASKIN2, FAM182B, DPYSL2, CAT, SMG5, EFHD2, PAX9, GIPC1, TBX1, SRPX, PSMB5, ZXDB, CD2BP2, PPARD, CYP2F1, ARFIP1, SLC38A2, LOC57399, NPTX2,
MTMR12, RPL23A, PHOX2A, CLCN6, ENTPD2, IFNA1, MPC2, CAPN10, JADE2, SCN5A, GREB1L, EIF4H, RNF32, EIF3H, ECE1, TUBA1A, TUBG2, YME1L1, PLXNA2, CCT5, ALDH3B1, RNF220, SPON2, CFAP45, TEX261,
HNF4A, KRT23, MEX3D, SMAD6, TNC, TRPV4, NPC2, PES1, GOLGA7, ZC3H3, RPLP0, TMCC1, NF2, FZD5, RNF44, ZNF3, STX7, DPH2, MAPK8IP3, SCAMP3, ZNF250, UBOX5, FAM174C, CHMP7, FOXJ3,
YIPF2, SLC9D1, CTSC, UGT2B28, PRODH2, CHMP6, GIPC2, RNF126P1, LEFTY2, CYP4F2, TRIM9, HACD1, ABCA12, BCAN, SDC1, CYP2U1, TIMP1, MAB21L4, PLD1, NACA4P, HSD17B10, WAPL, MEAF6, GJB5, STMN1,
ESRRB, MAP7D1, THOC6, SOX15, FN3KRP, KRT18, CYP4F12, FOXJ1, ZMYM1, FTO, RCAN3, VPS51, FOXN2, MAST2, JAK3, ATXN7L1, FZR1, GPR35, PCDH1, PPIF, MEGF9, GPKOW, TCF3, NIPA2, SYCP1,
STAT2, GPT, MAP4K4, FGF17, PCBP4, PPIA, PPP2R2B, GPR39, DPYS, STUB1, JRK, KRT8P12, CENPB, CPS1-IT1, BCHE, MAP2K6, OR7C1, ARFRP1, IGLV1-40, RARA, DOCK6, CHORDC1, PYCR3, MORC1, E4F1,
SLC35F6, ZNF460, ZDHHC6, KAT7, TLE3, F10, LMO1, ATP8B3, PPARA, ANKZF1, GPX1, AGAP1, CTSD, SH3BP1, PTPRS, RORB, MPV17, HSD17B14, ERGIC3, ZDHHC24, RNF185, MLST8, ENG, RBMXL2, POLRMT,
ANXA7, ING1, ALLC, DHX34, WRAP53, TICAM1, EVA1B, ALDH7A1, HAO2, MPZL1, PHKG2, DCPS, RYBP, WDR74, TAGLN, TMEM94, TBX4, CCDC51, MYD88, EWSR1, GALK1, MLXIP, ACSM1, POLR2K, CHPF
